Glibenclamide
Homo sapiens, Enrichr library LINCS L1000 Chem Pert Consensus Sigs

Set type: genes differentially expressed after treatment with a drug or compound
Resource: https://maayanlab.cloud/sigcom-lincs/#/Download

Up-regulated or higher (247):
ACTA1, ADCY1, ADD3, ADH1C, AGPAT5, AHSG, AK4, ALB, AMBP, ANKS1A, APEX1, APOA1, APOA2, APOB, APOC3, APOH, ARHGAP17, ASAH1, ATP1A2, BDH2, BEX1, BEX3, BMP4, C1R, C1S,
C3, C7, CAD, CASP2, CCNA2, CCNB1, CCNE1, CCT4, CDC20, CDC6, CFD, CHEK1, CHN1, CHORDC1, CIAPIN1, CILP, COG7, COL16A1, COL4A5, COL4A6, COL6A3, COLEC11, CPS1, CRISP3, CSE1L,
CSRP2, CTPS1, CXCL12, CXCL14, CYCS, DDX21, DENND5A, DICER1, DLK1, DNAAF5, DNAJA1, DNAJA3, DONSON, DPYSL3, EHD3, EIF5, EIF5A, ELANE, ENAH, ENC1, ENO3, EPCAM, ERLIN1, ESRP2, ETS2,
F13A1, FABP5, FAIM, FBXO21, FGFR3, FGFR4, FILIP1L, FKBP5, FOXF1, FUT9, FXN, G3BP1, GATM, GBP1, GIMAP6, GINS1, GINS2, GLIPR1, GOT2, GRIA2, GRWD1, HAL, HMGN3, HNRNPD, HNRNPK,
HNRNPL, HNRNPM, HSP90AA1, HSPA1A, HSPA8, HSPH1, ID1, ID3, IFI6, ISL1, JMJD6, JPT1, KANK1, KLF2, KPNA2, KRAS, LAMP5, LAPTM4B, LDB3, LMO2, LRRC17, LYPD1, MAFB, MAN1C1, MAP3K5,
MAP7, MARCKSL1, MCM10, MCM2, MCM3, MCM4, MCM6, MDN1, MEIS1, MEIS2, MELK, MGST2, MMP11, MN1, MRPL15, MRPL3, MRPS30, MSLN, MT1E, MTHFD1, MUC16, MYH10, NAE1, NAP1L3, NCBP1,
NGRN, NID1, NOLC1, NSG1, NUP85, NUP93, NUTF2, OAT, P2RX5, PAH, PARP2, PCOLCE2, PDGFRA, PDLIM3, PEG3, PFN2, PLCB3, PLK1, PLS3, PLTP, PNO1, PODXL, POLE2, POLR3G, PPBP,
PPID, PPIF, PPP2CB, PRKAR2B, PSCA, PSRC1, PTGER2, PUS7, RBP1, RCAN2, RCN2, RESF1, RGS4, RGS5, RHOBTB1, RHOBTB3, RRM2, S100A2, S100A8, S100A9, SCG2, SCG3, SCG5, SCGB2A1, SET,
SF3B3, SLC16A1, SLC25A13, SLC25A15, SLC39A14, SLC5A6, SLIRP, SNAI2, SNRNP40, SOBP, SPARC, SRM, SRPX, SRRM1, SST, STEAP3, SUPV3L1, TAGLN, TCF21, TCP1, TF, TFDP1, TJP2, TLE1, TLE4,
TLR4, TMEM14A, TPPP3, TPX2, TRIM14, TRIP13, TRMT61B, TSC22D3, TSLIG3A, TSPAN7, TSPAN8, TSPYL4, TTR, TYMS, UBE2C, UCK2, VCL, XPNPEP1, ZDHHC11, ZNF512B, ZW10, ZWINT

Down-regulated or lower (240):
ABCA3, ABCC3, ABCC4, ACBD3, ACOT9, ACSL3, ADAM9, ADO, AGR2, ALDH1A2, ALOX15B, AMACR, AMIGO2, AOC1, APOD, ARFGAP3, ASMTL, ASNS, ASS1, ATF3, ATF4, BAD, BBIP1, BPGM, BSG,
BTG1, BUD31, CA12, CAPG, CARMIL1, CAV2, CCL18, CCL20, CCNG2, CCPG1, CD151, CD177, CD1B, CD2, CD3E, CD52, CD55, CD8A, CDK14, CDK19, CDK2AP2, CDK7, CDKN1A, CEACAM5, CEACAM6,
CEACAM7, CEMIP, CHI3L1, CIAO3, CLCA1, CLDN4, CLIC3, CLIP2, CNPY3, COL4A2, COPE, CPA3, CREM, CRLF1, CRYAB, CTSD, CUEDC2, CUX1, CX3CL1, CXCL8, CYP1B1, CYP51A1, DAB2, DDAH2, DDIT4,
DHCR24, DHDDS, DNM2, DUSP14, ECI1, EEF1D, EGR2, EIF2AK3, EMP1, EMX2, ETHE1, FADS3, FBN2, FGG, FIS1, FLRT3, FOLR1, FXYD5, G6PD, GAA, GAS6, GDF15, GEM, GNG11, GPER1,
GPX4, GULP1, HBP1, HERPUD1, HMG20B, HMGCS1, HSPA13, HSPB6, IER3, IFT57, IGFBP2, IGFBP4, INHBB, INSIG1, IRF4, ITGA3, JUND, KCNJ2, KLRB1, LAMB3, LAMP3, LGALS3, LGR4, LIF, LPCAT1,
LTF, MALL, MAMLD1, MAPKAPK2, MCOLN1, MED13, MET, MFGE8, MICU2, MID1, MME, MMP12, MMP7, MOXD1, MS4A12, MSMO1, MUC4, NDUFB7, NEDD9, NEU1, NINJ1, NPC1, NUPR1, OLFM4, ORAI3,
OSBPL10, P4HB, PAPPA2, PBXIP1, PCP4, PDE9A, PDZK1IP1, PEG10, PGLS, PHLDA2, PKN1, PLA2G7, PLAAT3, PLD3, POLD4, POLR2J, PPP2R3A, PRKCSH, PSAP, PTPN13, PTPRE, PUF60, PYGB, QPCT, RABAC1,
RASGRP1, RDH11, RELB, RETREG1, RGCC, RHBDF1, RPS6KA2, RRAS, RRBP1, SCD, SCGB2A2, SCNN1A, SEMA3C, SERF2, SFTPA2, SFTPB, SFTPC, SFTPD, SLC25A1, SLC25A6, SLC26A3, SLC34A2, SLC38A1, SLC6A8, SLC7A11,
SLC7A5, SOSTDC1, SPP1, SPRED2, SQLE, ST3GAL5, STAT4, STXBP2, SYT17, TARP, TCIM, TENM1, TFF1, TGFA, TGFBR2, TGM2, TLN1, TM7SF2, TMC5, TMEM135, TMPRSS2, TMSB15A, TNFAIP8, TNFRSF12A, TPSAB1,
TPSB2, TRAPPC6A, TRIB3, TSPAN1, TTC39A, UBXN6, VDR, VEGFA, WIPI1, XCL1, YIPF3, YPEL5, ZBTB18, ZNF432, ZNHIT1
